Organism: Homo sapiens
Source: Enrichr library LINCS L1000 Chem Pert
Set type: genes differentially expressed after treatment with a drug or compound
Resource: https://clue.io/

Up-regulated or higher (104):
- ABCC5 (ATP binding cassette subfamily C member 5)
- ACKR4 (atypical chemokine receptor 4)
- ADCY9 (adenylate cyclase 9)
- ADGRE5 (adhesion G protein-coupled receptor E5)
- ALDH7A1 (aldehyde dehydrogenase 7 family member A1)
- ALPK3 (alpha kinase 3)
- ANO10 (anoctamin 10)
- APMAP (adipocyte plasma membrane associated protein)
- AREG (amphiregulin)
- ARID1A (AT-rich interaction domain 1A)
- ARSD (arylsulfatase D)
- ASGR2 (asialoglycoprotein receptor 2)
- ATOSB (atos homolog B)
- ATP8B2 (ATPase phospholipid transporting 8B2)
- BTF3P11 (basic transcription factor 3 pseudogene 11)
- CACNA1D (calcium voltage-gated channel subunit alpha1 D)
- CALHM2 (calcium homeostasis modulator family member 2)
- CALM1 (calmodulin 1)
- CCDC91 (coiled-coil domain containing 91)
- CDC14B (cell division cycle 14B)
- CDC42 (cell division cycle 42)
- CDC42EP4 (CDC42 effector protein 4)
- CDH8 (cadherin 8)
- CDK10 (cyclin dependent kinase 10)
- CEP57 (centrosomal protein 57)
- CGGBP1 (CGG triplet repeat binding protein 1)
- CMAS (cytidine monophosphate N-acetylneuraminic acid synthetase)
- CNOT3 (CCR4-NOT transcription complex subunit 3)
- CNOT4 (CCR4-NOT transcription complex subunit 4)
- CNOT6 (CCR4-NOT transcription complex subunit 6)
- CNOT8 (CCR4-NOT transcription complex subunit 8)
- COL11A2 (collagen type XI alpha 2 chain)
- DDB2 (damage specific DNA binding protein 2)
- DKFZP434A062 (uncharacterized LOC26102)
- DR1 (down-regulator of transcription 1)
- EAF2 (ELL associated factor 2)
- ECEL1 (endothelin converting enzyme like 1)
- ECH1 (enoyl-CoA hydratase 1)
- ENPP1 (ectonucleotide pyrophosphatase/phosphodiesterase 1)
- ENTREP3 (endosomal transmembrane epsin interactor 3)
- F10 (coagulation factor X)
- FAM120A (family with sequence similarity 120 member A)
- FAM131B (family with sequence similarity 131 member B)
- FGA (fibrinogen alpha chain)
- FNBP1 (formin binding protein 1)
- GJB3 (gap junction protein beta 3)
- GRIK1 (glutamate ionotropic receptor kainate type subunit 1)
- GULP1 (GULP PTB domain containing engulfment adaptor 1)
- HBB (hemoglobin subunit beta)
- HIC2 (HIC ZBTB transcriptional repressor 2)
- HNRNPA3 (heterogeneous nuclear ribonucleoprotein A3)
- HUNK (hormonally up-regulated Neu-associated kinase)
- HUS1 (HUS1 checkpoint clamp component)
- IFI44L (interferon induced protein 44 like)
- IGFBP1 (insulin like growth factor binding protein 1)
- IL22RA1 (interleukin 22 receptor subunit alpha 1)
- ITCH (itchy E3 ubiquitin protein ligase)
- ITGA4 (integrin subunit alpha 4)
- ITGB5 (integrin subunit beta 5)
- KIF1C (kinesin family member 1C)
- KNL1 (kinetochore scaffold 1)
- LAMB4 (laminin subunit beta 4)
- LOC145678
- LPCAT4 (lysophosphatidylcholine acyltransferase 4)
- MAP7 (microtubule associated protein 7)
- MIS18A (MIS18 kinetochore protein A)
- NAXD (NAD(P)HX dehydratase)
- NCOA3 (nuclear receptor coactivator 3)
- NFIL3 (nuclear factor, interleukin 3 regulated)
- NR0B2 (nuclear receptor subfamily 0 group B member 2)
- NR1H2 (nuclear receptor subfamily 1 group H member 2)
- NR3C1 (nuclear receptor subfamily 3 group C member 1)
- NREP (neuronal regeneration related protein)
- NRP1 (neuropilin 1)
- PLP1 (proteolipid protein 1)
- PLXDC1 (plexin domain containing 1)
- PLXNA1 (plexin A1)
- POU5F1B (POU class 5 homeobox 1B)
- PPP1R14B (protein phosphatase 1 regulatory inhibitor subunit 14B)
- PPP2R5A (protein phosphatase 2 regulatory subunit B'alpha)
- PPP2R5D (protein phosphatase 2 regulatory subunit B'delta)
- PRKX (protein kinase cAMP-dependent X-linked catalytic subunit)
- PRX (periaxin)
- PUS7L (pseudouridine synthase 7 like)
- PYGL (glycogen phosphorylase L)
- RAB11FIP2 (RAB11 family interacting protein 2)
- RNASEH2A (ribonuclease H2 subunit A)
- RPL18 (ribosomal protein L18)
- RTN3 (reticulon 3)
- SHTN1 (shootin 1)
- SLC27A3 (solute carrier family 27 member 3)
- SPSB3 (splA/ryanodine receptor domain and SOCS box containing 3)
- TBC1D13 (TBC1 domain family member 13)
- TCF12 (transcription factor 12)
- THAP1 (THAP domain containing 1)
- TIMELESS (timeless circadian regulator)
- TLL2 (tolloid like 2)
- WASHC3 (WASH complex subunit 3)
- YIPF1 (Yip1 domain family member 1)
- ZNF586 (zinc finger protein 586)
- ZNF821 (zinc finger protein 821)
- ZNF83 (zinc finger protein 83)
- ZNF862 (zinc finger protein 862)
- ZWINT (ZW10 interacting kinetochore protein)

Down-regulated or lower (52):
- DDX28 (DEAD-box helicase 28)
- ASF1B (anti-silencing function 1B histone chaperone)
- ZNHIT3 (zinc finger HIT-type containing 3)
- ZNF93 (zinc finger protein 93)
- PLPP1 (phospholipid phosphatase 1)
- GNA15 (G protein subunit alpha 15)
- HSD17B12 (hydroxysteroid 17-beta dehydrogenase 12)
- ZSCAN12 (zinc finger and SCAN domain containing 12)
- EPS8L2 (EPS8 signaling adaptor L2)
- ZZEF1 (zinc finger ZZ-type and EF-hand domain containing 1)
- URI1 (URI1 prefoldin like chaperone)
- ZYX (zyxin)
- DCAF8 (DDB1 and CUL4 associated factor 8)
- LINC01565 (long independently transcribed non-coding RNA 1565)
- ZNF787 (zinc finger protein 787)
- ATRAID (all-trans retinoic acid induced differentiation factor)
- CHRNG (cholinergic receptor nicotinic gamma subunit)
- FAM149B1 (family with sequence similarity 149 member B1)
- EPRS1 (glutamyl-prolyl-tRNA synthetase 1)
- DKC1 (dyskerin pseudouridine synthase 1)
- COX7C (cytochrome c oxidase subunit 7C)
- PSMA7 (proteasome 20S subunit alpha 7)
- ZSCAN16 (zinc finger and SCAN domain containing 16)
- EYA2 (EYA transcriptional coactivator and phosphatase 2)
- FFAR2 (free fatty acid receptor 2)
- ZNHIT1 (zinc finger HIT-type containing 1)
- TRMT5 (tRNA methyltransferase 5)
- NOLC1 (nucleolar and coiled-body phosphoprotein 1)
- KDSR (3-ketodihydrosphingosine reductase)
- ZRSR2 (zinc finger CCCH-type, RNA binding motif and serine/arginine rich 2)
- CDC45 (cell division cycle 45)
- EIF1B (eukaryotic translation initiation factor 1B)
- POLR1HASP (POLR1H antisense, pseudogene)
- DAXX (death domain associated protein)
- DDR1 (discoidin domain receptor tyrosine kinase 1)
- ZPBP (zona pellucida binding protein)
- LPGAT1 (lysophosphatidylglycerol acyltransferase 1)
- ZNRF4 (zinc and ring finger 4)
- DENR (density regulated re-initiation and release factor)
- HTRA1 (HtrA serine peptidase 1)
- SNHG20 (small nucleolar RNA host gene 20)
- ZP2 (zona pellucida glycoprotein 2)
- HDLBP (high density lipoprotein binding protein)
- NPHS2 (NPHS2 stomatin family member, podocin)
- HSPA8 (heat shock protein family A (Hsp70) member 8)
- ADRB2 (adrenoceptor beta 2)
- ZNF839 (zinc finger protein 839)
- ATG12 (autophagy related 12)
- ZNF84 (zinc finger protein 84)
- ACO2 (aconitase 2)
- ATG4A (autophagy related 4A cysteine peptidase)
- DPT (dermatopontin)

Gene list: CPC006 RKO 6H-BRD-K28907958-11.1000003815
